Organism: Homo sapiens
Source: Enrichr library Sciplex Drug Perturbation Signatures 2025
Set type: genes differentially expressed after treatment with a drug or compound
Resource: https://jaspar.elixir.no/

Up-regulated or higher (499):
INTS2, TXNRD1, COP1, HMGB1, STRN, TMEM135, CTBP2, CTNND2, ZBTB4, ZER1, FDPS, B3GALNT1, STRN3, LARGE1, VPS72, CHD8, SORT1, KIFAP3, CERS4, KRT19, CDK8, IER3, TTF1, GTF3C3, RNF213,
EFR3A, ARID2, PLCXD3, RCC1L, PHF21A, KCND3, RNF138, VGLL4, ASXL2, CHST12, NCOA5, IGFBP4, ALDH1A1, CNOT1, YIPF4, MPP7, RUFY1, MARVELD3, CDK14, PIGU, NFE2L2, EVI5, DOCK6, ZNF148, ATRNL1,
YLPM1, TECPR2, MAX, PDZRN3, PACS1, DRAM1, NCOA1, EIF3A, NCOA4, LARP4, CRADD, REV3L, GPBP1, GFRA1, USP32, PODXL, CPLANE1, IREB2, MRPS21, NDUFS6, AMZ1, SLC2A1, COPA, UGDH, NECAB1,
ZMYND8, DNAJC2, CERT1, KLHL24, MNAT1, EPS8L2, PKNOX1, PCNX1, INO80E, MYO9B, ARHGEF28, SLC25A25, TAOK3, CEP350, MACC1, NHERF1, RAB30, SPATS2L, COG7, UBR5, CHPT1, SSH2, IGFBP5, RARA, CERS2,
CPA6, RBBP4, CFAP161, EPB41L1, CLIP1, AMBRA1, NRIP1, DNAJB6, PRKRIP1, ELF3, FASN, TAX1BP1, WDR59, AP3B1, KTN1, PANK3, GRHL2, SDCCAG8, SLC4A2, SLC25A1, SYTL2, SLC38A1, MED12, MALRD1, H3C4,
PNPLA8, ZNF512B, ATF7IP2, CCDC85C, KIAA0513, PRDX5, CMTM4, MSH3, KDM3B, CCSER1, HECTD1, SENP5, MBTPS1, KLC1, LRBA, CDPF1, ZNF346, ASTN2, ACTR1A, FAM193A, BCKDHB, MTOR, WWOX, TMCC1, ESR1,
ST8SIA6, PI4KA, PPP1R13B, DENND4C, FLNB, ZFR, PRKAR2A, CDK19, EPS15, CAB39, CBFA2T2, MBOAT1, ATP11B, BCL2L1, ABHD11, BMP7, USP33, TBC1D5, SMG6, GALNS, GREB1L, PARD6B, ACTN4, CA12, PTPRK,
FHIT, SPPL2A, HNRNPLL, DOCK1, ANXA9, CLPTM1L, MYL12B, NAV1, LYPLAL1, UACA, KYNU, MAD1L1, DCDC2, KANSL2, SYNPO2, RNF19A, SLC22A15, RUVBL2, PREX1, TASP1, FBL, ZNF217, EEIG1, ARRB1, CAPN1,
MAN1A2, STIP1, KCNK1, PRRC2C, CLDN4, LYPD6B, UBE2H, LARP4B, MYO5C, VPS53, DAND5, LRP10, SBF2, OPHN1, ANKRD50, HNRNPM, SURF1, AFDN, PRKCE, RNF24, TBC1D9B, HS3ST3A1, HS3ST5, HELZ, DDHD1,
DPM2, PTPN13, SLC35F5, SLC22A23, MARK2, PSD3, CFAP97D1, SKP1, BBS9, CGN, TPD52, UBE3C, SPATS2, SLC7A2, SHROOM2, NBEA, PATJ, STC2, MTMR4, RNF169, UTRN, MGAT5, NCAPD3, THSD4, MTA3,
B4GALT1, ERH, ZNF787, MAPK1IP1L, MAP3K2, DLG5, EMSY, LLGL2, FBH1, ZNF277, ALCAM, SLC38A9, TOM1L2, H2AC6, HNRNPA0, TRPM7, DCAF6, PIAS1, PGPEP1, GNGT1, CNKSR3, MAP3K3, AGR3, TBC1D9, CDC42BPA,
SRGAP1, AOPEP, PRDX2, PTK2, KDM4B, TTC6, CLINT1, STARD10, SHQ1, AGPAT3, SKIL, RBM6, GGCX, DOCK5, ABHD17C, SETDB1, RBL2, ZNF91, SACK1B, UBR4, CNOT6, ANK3, GPC6, TRIM24, N4BP2L2,
COX7A2, PDS5A, PPP2R5E, GSE1, STAM2, VAV3, COQ4, NUP210L, ADCY1, KPNA4, ZFAND3, NUBP2, AKR7A2, NKAIN1, MACROD2, FUT8, ERO1A, EZH1, NSD3, WDR73, LEO1, GNPTAB, VTI1A, FAM107B, PRR12,
USP25, ERBB4, R3HDM1, CACNA1C, ZMYM2, ZMYM4, LTBP1, UFD1, IFI6, GRB2, MSX2, CC2D1A, ZCCHC7, RALGAPA2, CUX1, NR6A1, ARFGEF3, ARHGAP5, KRT13, FGF13, TM9SF3, RNASE3, WIPF1, ACTN1, NPTN,
SPATA2L, RHOBTB3, PRSS8, RNF103-CHMP3, SULF2, FANCL, COXFA4, CAPZB, UBE2K, MUC1, WAC, PTPN12, ATXN2, ST8SIA4, SRPK2, PHC3, CREBBP, CBFA2T3, BMPR2, BTBD9, BRD10, HNRNPF, TUBD1, UBE2R2, RNF150,
BRAF, PTPRG, USP34, NPLOC4, EPPK1, ADAMTS19, ARIH2, DHX29, NUP153, UBE2I, UBE2N, RBM47, DDI2, ATP1A4, PRKG1, PARD3B, SCAP, AREL1, RNF130, ATP6V1C1, SHMT1, GDNF, TGFB2, SLC38A12, PTRH2,
PBRM1, ATP2A3, PGP, MLPH, NF1, CXXC5, ZNF83, SLC6A14, PEX11A, CHST8, PTPN1, RBM4, CARM1, TEX14, ZMIZ1, TMEM120B, FAM13B, GATAD2B, GOLGB1, NEDD9, EIF2AK1, JAK1, GPR160, MYC, LRP1B,
ALDH3A2, KSR2, SNW1, PDE4D, TRPC4AP, HEXA, PPM1D, PAIP2, MARK4, DENND4A, GTF2F1, HDLBP, MED13, EPHX1, ATOSA, TNRC18, SMG1, SLC25A24, SOS1, SDK2, HSCB, CARMIL1, SGMS1, PTTG1IP, PARK7,
VPS45, DNAJC5, HERC1, PSD4, ZNRF1, SESTD1, NRBP1, DMXL2, COG4, APRT, ROBO1, KMT2C, MSI2, WDR70, GAPVD1, RGS6, ZC3H13, ADCY9, TMEM64, ITSN2, ZDHHC20, USP54, AGR2, ANKIB1, RNF43,
TASOR2, ECHDC2, ELK4, DUSP4, KRT8, RBM33, HIF1A, PPP2R2C, DIAPH2, RDX, S100A13, LUC7L, LOC112694756, ZNF236, RPL7L1, GIGYF2, SMYD3, ANKRD13D, EIF4G3, ARFGEF2, ZNF500, ITPK1, AHCYL1, CLSTN1

Down-regulated or lower (499):
ABCA12, ACBD6, ACSL3, ACTG1, ADAR, ADGRG6, AFG2A, AGAP1, AGO2, AGO3, AHCTF1, AHNAK, AKAP9, ANAPC5, ANKRD11, ANKRD28, ANKS1B, ANP32B, AP2M1, APBB2, AREG, ARHGAP11B, ARHGAP29, ARL15, ARL6IP1,
ARMC9, ARPC2, ARSD, ARSG, ASPM, ATAD2, ATP2B1, ATP5F1B, ATP5F1E, ATXN1, ATXN7, ATXN7L1, AUTS2, BASP1, BAZ1A, BCL2, BCL2L11, BICDL1, BICRAL, BOD1L1, BRD4, BRIP1, BST2, BTBD7, BTN3A3,
CA8, CADM1, CADPS2, CALCR, CALR, CALU, CAMK1D, CANX, CASK, CBX5, CCDC14, CCDC47, CCND1, CCNI, CD81, CDC14A, CDC25C, CDC27, CDC42SE2, CDK5RAP2, CDT1, CDV3, CELSR2, CENPP, CEP295,
CFLAR, CHCHD3, CHD4, CHD6, CHD7, CHLSN, CHRNA5, CLIC4, CLSTN2, COA1, COL4A5, COX6A1, COX6C, CPEB2, CPT1A, CRACD, CSE1L, CTDSPL2, CYBA, DAAM1, DCAF7, DDAH1, DDX6, DEPTOR, DGKH,
DHDDS, DICER1, DIPK2A, DLG1, DLGAP5, DNAAF9, DNAJC22, DNASE1L1, DNASE2, DNMBP, DPP8, DSCAM, DSG2, DSPP, DYNLL2, ECE1, ECT2, EEF2, EHBP1, EIF2AK2, EIF2S1, EIF3J, EIF4B, EIF4G1, ELOF1,
ELP2, EMP2, ENOSF1, ENPP1, EPC2, EPHA4, EPS15L1, ERC2, ETFA, EVL, EXOC4, EXOC6B, EYA3, FAF1, FBXO11, FER, FGF12, FLNA, FMN1, FNDC3B, FOXK2, FOXRED2, FREM2, FXYD3, FZR1,
GABPB1, GABPB2, GALNT6, GAPDH, GATA3, GCN1, GNA14, GNAS, GNB1, GOLM2, GPATCH8, GPHN, GPRC5A, GREB1, H1-3, H2AJ, H3-3B, HACD3, HDGFL3, HEATR6, HIVEP3, HLA-E, HMCN1, HMGN1, HSF1,
HSP90AA1, HSP90B1, HSPB1, IGSF3, ILF2, ILF3, IMMP2L, INPP4B, IRS1, ITGA2, ITGB1, ITGB4, ITPRID2, JARID2, KAT6B, KIF20B, KMT5B, KPNA2, L2HGDH, LARP1, LGALS3BP, LMBR1, LMNA, LMNB1, LONRF2,
LPCAT1, LRIF1, MACF1, MAGI3, MAN2A1, MAP3K1, MAP3K20, MAP4K5, MAST4, MB21D2, MBNL1, METTL8, MGA, MGMT, MGP, MIA3, MKI67, MLEC, MLLT3, MORF4L2, MREG, MRPL13, MRTFB, MSH2, MTCL2,
MTDH, MTSS1, MYBL1, MYCBP2, MYH9, MYL12A, MYL6, MYO10, MYO16, MYO1D, MYO5B, MYO9A, MYOF, MZT2A, MZT2B, NACC1, NCAPD2, NCOA3, NFATC2, NFATC3, NFIB, NIPAL2, NIPBL, NLN, NMRAL1,
NOS1AP, NPAS3, NPM1, NR3C1, NRCAM, NRP1, NSMCE2, NT5C2, NTN1, NUCKS1, NUP155, ODF2, OXR1, P4HB, PA2G4, PABPC1, PAFAH1B1, PAICS, PALLD, PARD3, PAWR, PBX3, PCDH7, PCED1B, PCSK6,
PDIA6, PDLIM5, PGR, PHYKPL, PIK3CB, PIP4K2A, PITPNC1, PKIB, PKN2, PKP4, PLCB1, PLEC, PLEKHA6, PLXNA4, PNKD, POLR1A, POM121C, POTEF, PPHLN1, PPIA, PPIB, PPM1E, PPM1G, PPP1CA, PPP2R5C,
PPP3CA, PRICKLE2, PRKCA, PRKCSH, PRKDC, PRLR, PRPF3, PRR11, PRRC2B, PRSS23, PTGES3, PTPRS, PUS7, R3HDM2, RAB10, RAB1A, RAB31, RAB3GAP1, RAB7A, RACK1, RALGAPB, RASSF3, RASSF8, RBBP6, REEP3,
RERG, RFWD3, RMND1, RNF115, RNF216, ROCK1, RPL10A, RPL12, RPL13A, RPL14, RPL18, RPL23A, RPL28, RPL29, RPL30, RPL31, RPL32, RPL35A, RPL37, RPL37A, RPL6, RPL7A, RPLP0, RPLP1, RPS10,
RPS11, RPS12, RPS14, RPS16, RPS17, RPS2, RPS21, RPS24, RPS25, RPS27A, RPS29, RPS3, RPS6, RPS7, RPS8, RPS9, RPTOR, RRM1, RSL1D1, RUNX1, SAE1, SCAI, SCARB2, SCCPDH, SCD,
SDC1, SDK1, SEMA3C, SEPTIN9, SERINC3, SERP1, SERPINA2, SERPINA3, SET, SETD5, SETX, SFMBT1, SFPQ, SGCG, SH3BP5, SH3RF1, SIDT1, SIPA1L1, SIPA1L3, SLC24A3, SLC25A2, SLC25A43, SLC39A6, SLC44A2, SLC4A10,
SLC7A1, SLC9A2, SLCO3A1, SLTM, SMC4, SMCHD1, SND1, SNRPB, SNX14, SON, SOX4, SPATA7, SPG11, SQLE, SRGAP2, SRSF10, STAT3, STK4, SUCLG2, SUPT16H, SVIL, SYNE2, SYT1, SYT10, TAB2,
TAF7, TANC2, TCF7L2, TENM3, TET2, TFF1, TFF3, THBS1, THOC7, TIAM1, TLE1, TLK1, TLK2, TMBIM6, TMED9, TMEM150C, TMEM164, TMEM65, TMPO, TMPRSS4, TMSB4X, TOMM20, TOP1, TOP2A, TOP6BL,
TPI1, TPM3, TPM4, TPT1, TRAPPC9, TRIM33, TRIM44, TRIM56, TRRAP, TSC22D1, TSC22D2, TTLL10, TUBA1B, TUBB, TUBB4B, TUG1, TULP4, UBE2D2, UBE2D3, UBE2E2, UBN1, UBTF, UGGT1, USP6NL, USP7,
UVRAG, VCL, VPS13B, VSIG10, VTA1, WAPL, WDHD1, WDR1, WEE1, XRCC4, YWHAZ, YY1, ZC3H18, ZC3HAV1, ZDHHC9, ZFP64, ZHX2, ZNF292, ZNF627, ZNF652, ZNF678, ZNRF2, ZRANB3, ZZZ3

Set: MCF7 TOREMIFENE CITRATE 1ΜM 24H
